BRD-K92571446_WZ-3105_MCF7_3_h_1.11_um
Homo sapiens, Harmonizome dataset LINCS L1000 CMAP Signatures of Differentially Expressed Genes for Small Molecules

Set type: small molecule perturbation
Association: gene-small molecule associations by differential expression of gene following small molecule perturbation
Measurement: gene expression by L1000 assay

Increased expression (70):
- HES1 (hes family bHLH transcription factor 1)
- TSC22D1 (TSC22 domain family member 1)
- FYN (FYN proto-oncogene, Src family tyrosine kinase)
- CCN2 (cellular communication network factor 2)
- IGFBP2 (insulin like growth factor binding protein 2)
- SERPINE2 (serpin family E member 2)
- STEAP1 (STEAP family member 1)
- FLRT2 (fibronectin leucine rich transmembrane protein 2)
- TUSC3 (tumor suppressor candidate 3)
- RBP1 (retinol binding protein 1)
- MLF1 (myeloid leukemia factor 1)
- TRAC (T cell receptor alpha constant)
- MTSS1 (MTSS I-BAR domain containing 1)
- GTF2H5 (general transcription factor IIH subunit 5)
- SELENOP (selenoprotein P)
- ENO1 (enolase 1)
- DAD1 (defender against cell death 1)
- MAGED1 (MAGE family member D1)
- WLS (Wnt ligand secretion mediator)
- HLA-DMA (major histocompatibility complex, class II, DM alpha)
- COL3A1 (collagen type III alpha 1 chain)
- MARCKSL1 (MARCKS like 1)
- SPARCL1 (SPARC like 1)
- RGS2 (regulator of G protein signaling 2)
- CSTA (cystatin A)
- PLAGL1 (PLAG1 like zinc finger 1)
- CHI3L1 (chitinase 3 like 1)
- GSTM3 (glutathione S-transferase mu 3)
- EFNB2 (ephrin B2)
- CDH3 (cadherin 3)
- RNASE1 (ribonuclease A family member 1, pancreatic)
- F3 (coagulation factor III, tissue factor)
- TPD52L1 (TPD52 like 1)
- TLR4 (toll like receptor 4)
- PLA2G2A (phospholipase A2 group IIA)
- 1060P11.3
- LAPTM4B (lysosomal protein transmembrane 4 beta)
- EPHB2 (EPH receptor B2)
- PRDX3 (peroxiredoxin 3)
- EMP1 (epithelial membrane protein 1)
- LEF1 (lymphoid enhancer binding factor 1)
- CAV2 (caveolin 2)
- TNNT1 (troponin T1, slow skeletal type)
- CD59 (CD59 molecule (CD59 blood group))
- DDX17 (DEAD-box helicase 17)
- ALCAM (activated leukocyte cell adhesion molecule)
- HMGA2 (high mobility group AT-hook 2)
- GNG5 (G protein subunit gamma 5)
- EGFR (epidermal growth factor receptor)
- LPL (lipoprotein lipase)
- NRGN (neurogranin)
- HOXC6 (homeobox C6)
- PLAT (plasminogen activator, tissue type)
- MAGEA3 (MAGE family member A3)
- HBB (hemoglobin subunit beta)
- ME1 (malic enzyme 1)
- EFEMP1 (EGF-like fibulin extracellular matrix protein 1)
- NMU (neuromedin U)
- LEPR (leptin receptor)
- PDIA5 (protein disulfide isomerase family A member 5)
- HMGB3 (high mobility group box 3)
- SLC39A6 (solute carrier family 39 member 6)
- FKBP1A (FKBP prolyl isomerase 1A)
- ADORA2B (adenosine A2b receptor)
- FAM3C (FAM3 metabolism regulating signaling molecule C)
- SLC16A3 (solute carrier family 16 member 3)
- ALDH1A3 (aldehyde dehydrogenase 1 family member A3)
- TAC1 (tachykinin precursor 1)
- MDFIC (MyoD family inhibitor domain containing)
- PRKAR2B (protein kinase cAMP-dependent type II regulatory subunit beta)

Decreased expression (75):
- ABCG2 (ATP binding cassette subfamily G member 2 (JR blood group))
- ABL1 (ABL proto-oncogene 1, non-receptor tyrosine kinase)
- ADM (adrenomedullin)
- ALDH1A1 (aldehyde dehydrogenase 1 family member A1)
- ARID4B (AT-rich interaction domain 4B)
- ARL4A (ARF like GTPase 4A)
- BEX4 (brain expressed X-linked 4)
- CADM1 (cell adhesion molecule 1)
- CCNF (cyclin F)
- CDC25A (cell division cycle 25A)
- CDCA4 (cell division cycle associated 4)
- CHN1 (chimerin 1)
- CITED2 (Cbp/p300 interacting transactivator with ED-rich tail 2)
- CNOT2 (CCR4-NOT transcription complex subunit 2)
- COL11A1 (collagen type XI alpha 1 chain)
- COL5A2 (collagen type V alpha 2 chain)
- DENND1B (DENN domain containing 1B)
- DNAJB1 (DnaJ heat shock protein family (Hsp40) member B1)
- ESR1 (estrogen receptor 1)
- FABP5 (fatty acid binding protein 5)
- FOS (Fos proto-oncogene, AP-1 transcription factor subunit)
- GATA3 (GATA binding protein 3)
- GNAS (GNAS complex locus)
- GPM6B (glycoprotein M6B)
- GRWD1 (glutamate rich WD repeat containing 1)
- HACD1 (3-hydroxyacyl-CoA dehydratase 1)
- IGF1R (insulin like growth factor 1 receptor)
- INAVA (innate immunity activator)
- IRS2 (insulin receptor substrate 2)
- JADE2 (jade family PHD finger 2)
- JMJD6 (jumonji domain containing 6, arginine demethylase and lysine hydroxylase)
- KAT6B (lysine acetyltransferase 6B)
- KMT5B (lysine methyltransferase 5B)
- KPNA2 (karyopherin subunit alpha 2)
- KRT7 (keratin 7)
- LTF (lactotransferrin)
- MAFF (MAF bZIP transcription factor F)
- MAPK6 (mitogen-activated protein kinase 6)
- MED13 (mediator complex subunit 13)
- MLLT11 (MLLT11 transcription factor 7 cofactor)
- MMP7 (matrix metallopeptidase 7)
- MPHOSPH8 (M-phase phosphoprotein 8)
- NACC2 (NACC family member 2)
- NELL2 (neural EGFL like 2)
- NPTXR (neuronal pentraxin receptor)
- NRCAM (neuronal cell adhesion molecule)
- NRIP1 (nuclear receptor interacting protein 1)
- PBX1 (PBX homeobox 1)
- PDGFA (platelet derived growth factor subunit A)
- PER2 (period circadian regulator 2)
- PLK2 (polo like kinase 2)
- PPP1R3D (protein phosphatase 1 regulatory subunit 3D)
- PRR15L (proline rich 15 like)
- QPCT (glutaminyl-peptide cyclotransferase)
- RBBP6 (RB binding protein 6, ubiquitin ligase)
- RBM34 (RNA binding motif protein 34)
- RNF128 (ring finger protein 128)
- RPP38 (ribonuclease P/MRP subunit p38)
- RRS1 (regulator of ribosome synthesis 1)
- SEPHS1 (selenophosphate synthetase 1)
- SERPING1 (serpin family G member 1)
- SESN1 (sestrin 1)
- SLC30A1 (solute carrier family 30 member 1)
- SMAD1 (SMAD family member 1)
- SPINK1 (serine peptidase inhibitor Kazal type 1)
- SRC (SRC proto-oncogene, non-receptor tyrosine kinase)
- SULF1 (sulfatase 1)
- SUV39H1 (SUV39H1 histone lysine methyltransferase)
- TGM2 (transglutaminase 2)
- TNS3 (tensin 3)
- TRPS1 (transcriptional repressor GATA binding 1)
- UTP14A (UTP14A small subunit processome component)
- ZFP36L2 (ZFP36 like 2 zinc finger CCCH-type)
- ZMYM2 (zinc finger MYM-type containing 2)
- ZNF91 (zinc finger protein 91)
